Organism: Homo sapiens
Source: Harmonizome dataset Carcinogenome Chemical Perturbation Carcinogenicity Signatures
Set type: small molecule perturbation
Association: gene-small molecule perturbation associations by differential expression of gene following small molecule perturbation
Measurement: gene expression by L1000 assay

Increased expression (30):
NGRN, NOTCH1, CARMIL1, P4HTM, BIRC2, CHN1, CXCL2, TBPL1, NFATC4, CRKL, SSBP2, NOL3, LCN2, RAI14, KIF5C, FZD7, ADAT1, COL11A1, GSTZ1, MAPKAPK5, GADD45A, WDTC1, MYG1, VPS28, MAGEA6,
CCP110, BRINP1, ZNF652, IKBKE, XPOT

Decreased expression (29):
PECR, PPP2R3C, ST6GALNAC2, IARS2, DNAJA3, LDHD, CD320, PCNA, CHMP4B, MAP7, CCNB2, GNAS, NRIP1, ADI1, ERBB2, FABP5, DERA, ACAA1, S100G, MAP4K4, ITGB1BP1, UGT2A3, SLC67A2, PDE3A, IGSF1,
SLC19A3, CBLIF, PCYOX1, DRC11

Gene list: CRCGN011_HEPG2_24H:L11
4,4'-thiodianiline 2.5 um perturbation at 24 h in HEPG2 (Carcinogenome)
